Set: Rifapentine
Species: Homo sapiens
Database: Enrichr library LINCS L1000 Chem Pert Consensus Sigs
Set type: genes differentially expressed after treatment with a drug or compound
Resource: https://maayanlab.cloud/sigcom-lincs/#/Download

Up-regulated or higher (246):
ACAT2, ACLY, ACOX2, ADIRF, AHCY, AJAP1, ALCAM, ALOX15, AQP4, ASCL1, ATF4, AZIN1, BAD, BCAS1, BEX1, BIK, BPHL, BST1, BZW2, CA2, CALB1, CAST, CCK, CCND2, CCNL1,
CD52, CD9, CDCA4, CDH13, CEACAM5, CHIT1, CHL1, CIAO3, CKAP4, CLC, CLCA1, CLEC11A, CNDP2, CNIH1, CNIH4, CPM, CRHBP, CRK, CSNK1G3, CSPG5, CSTA, CTSS, CXCL8, CYP1B1, CYP51A1,
DDX3X, DEFA5, DEFA6, DHCR7, DIO1, DNAJA1, DNAJA3, DNAJB9, DNAJC6, DPEP1, DPYSL4, DUSP4, E2F2, EEF1D, EFNA1, EHD3, EIF2AK3, EIF5, EIF5B, ELANE, ERG, ETNK1, EXT1, F12, FA2H,
FABP1, FADS1, FADS2, FAM171A1, FBP1, FDPS, FOXD1, GAB2, GLDC, GOLT1B, GRB7, GRN, HAL, HERPUD1, HMGA1, HMGCS1, HNRNPF, HOXC6, HSD11B1, HSP90AA1, HSPA2, HSPH1, IDI1, IGFBP2, IKZF1,
IL6R, INSIG1, IPO13, ITM2C, JAG1, JMJD6, JUP, KBTBD11, KCNN2, KIF1A, KRT14, KRT15, L1TD1, LAMC2, LDHB, LDLR, LHPP, LMO2, LRRFIP1, LTBP2, LTBP3, MAFG, MAOA, MBOAT7, MCL1,
ME1, MMP12, MMP9, MNAT1, MPO, MS4A1, MS4A3, MSMO1, MT1F, MT1G, MT1H, MT1HL1, MT1M, MT1X, MT2A, MTMR11, MYB, MYH9, NCAN, NCK1, NDRG1, NETO2, NKX2-2, NPDC1, NPEPL1,
NT5E, NVL, OLIG2, OSER1, PAH, PAK1, PAWR, PCBP2, PCDH9, PID1, PIK3CA, PLEKHF2, PLPPR1, PMP2, POLG2, POPDC3, PPOX, PRKCSH, PSAP, PTPRK, PTPRO, PTX3, PUF60, QPCT, RAC2,
RAPGEF5, RASL11B, RBM3, RBM34, RBM39, RIMBP2, RNASE2, RNF128, RNF167, RPS4Y1, RSL1D1, S100P, SATB2, SCN3B, SEC62, SH3BGRL3, SHISAL1, SHROOM2, SLC12A1, SLC16A4, SLC1A1, SLC1A4, SLC30A1, SLC35E3, SLC38A2,
SLC3A1, SNX13, SPAG9, SQLE, SST, STAR, STEAP1B, STX1A, SYBU, SYT1, TBL1XR1, TBX3, TBXA2R, TGFA, THOC2, TIMM9, TKT, TMEM255A, TMEM63A, TNFSF10, TOB1, TOMM20, TOX3, TRIM2, TRIM22,
TRIM36, TRPM4, TSPYL5, TXNDC9, UCP2, UGT2B17, UMOD, VAT1, VCAM1, VDR, VEGFA, VPS28, VPS51, VSNL1, WASHC4, YME1L1, YPEL5, ZFHX3, ZNF281, ZNF586, ZZZ3

Down-regulated or lower (246):
SAMSN1 TNNI1 EXPH5 STK10 GPM6B AKR1C2 IGSF3 TARP CBX1 KANK2 KAZN SPRY1 DDR2 CHST12 CD8B LYPLA1 KIAA0753 TTC39A UBL3 ZDHHC11 NAMPT LAMA5 CHRDL1 TULP3 SRPX
FES HDDC2 IGF1 GPC3 HERC5 CX3CR1 PEG10 KDELR3 SLC26A2 NXN TNNI2 WASHC5 SHQ1 CILP CPA3 PRKACB HSPB8 MFAP3 NKG7 KIF20A ODAM TPSAB1 CASP10 PCP4 FHL1
DNM3 CLU HPGD RBPMS SETD2 TCTN1 ATP2A2 PDZRN3 CD96 MYL2 TSPAN4 LGALS1 AKR1C3 CREM SORBS1 MGP ADARB1 ADIPOQ ENPP1 CHMP4A TMEM45A CLIC3 PER3 ASPN SACS
ACTC1 COL6A3 CRYAB GZMB JCHAIN TFDP2 MAP7 AGT SPRY2 ID1 PDGFD ADGRA3 FABP4 ABCA1 RNF144A ITGAM SLPI MTUS1 IFITM1 KRT18 MBP PLK2 RPA3 PAX6 NES
CAP2 IMPA2 COL6A1 IL32 PDGFRL ANP32E SLIT2 PPL KHNYN TNNC1 HLA-DPA1 TYMP CKM NREP NMU CORO1A DAB2 GOLGA8H DPT BIN1 RSU1 ZNF106 CD36 MGST2 TNFRSF21
PMP22 VPS45 RHOBTB3 SUN1 TRRAP TWIST1 ZIC1 GPRC5B SCRN1 SNX7 SLC46A3 STAB1 ABHD17A ACADM IFITM3 KLHDC10 PTPRCAP RARRES2 MEIS2 TTN CCL5 FNBP1 ALDH1A1 PODXL COL4A5
TIMP3 TENM3 LUM ANXA3 UBE3C MXRA5 COL9A3 AK1 CSRP2 PFKFB3 TRAPPC3 SLC39A8 CRISP3 CNN1 TMEM158 TNKS VWA5A MEIS1 ATP8A1 P3H2 CETN3 MFAP2 PDE4A RPIA MYL1
DES CIAO2B COL6A2 PDLIM3 TPSB2 TNNC2 MYOF WFDC1 ACD C1QA MAOB DUSP1 CADM1 WDR7 RCAN1 IL13RA2 CD8A NDUFB2 MOXD1 LAMC1 ACTA1 MTCL1 SLC5A6 TENT5A MSRB2
ALOX5AP ANGPTL2 PAICS ICE1 GAS1 STUB1 WDR19 IFITM2 PLA2G2A SUPV3L1 MYOT BDH2 TCTN3 CLTB DLC1 CLEC2B MFAP4 RTN2 PAXIP1 P2RY14 ARHGEF12 KLHL41 SFRP1 PLXNC1 APOLD1
TBC1D1 PCOLCE PRF1 NR2F1 TMPRSS3 EHBP1 GALNT11 GAS7 FBLN1 AUTS2 USP48 PUS7 ZBTB20 KLF9 SPARCL1 AKR1C1 EPHA3 SPATS2L F3 PNMA8A MYO1F
